# 14d IM

Organism: Rattus norvegicus
Source: Enrichr library TG GATES 2020
Set type: genes differentially expressed in rat or human cells and tissues after a compound
Resource: https://toxico.nibiohn.go.jp/english/

Genes (666):
Clic4, Fdx2, Tgm1, Ppia, Ppm1b, Bbox1, Nqo1, Sh2d4a, Cdt1, Gcnt2, Myo7b, Gas2, Sh3bgr, Cacna1f, Sult1e1, Fkbp4, Gchfr, Arhgef37, Cd63, Gbp2, Tlcd4, Eea1, Cc2d2a, Tcf7l2, Cant1,
C4bpb, G6pc2, Grhl1, Slco1b2, Dnajc21, Wfdc21, Reep6, Mdp1, Fxyd5, Acsm5, Cav2, Cyp2d3, Rhobtb1, Prodh1, Ccl3, Fgfr2, Pls3, Stx18, Ephx1, Neurl3, Lypd8l1, Il1rn, Glipr1, Pon3, Arpc1b,
Plscr1, Ripor2, Kynu, Plin2, Cdip1, Rasa3, Acp5, Etv3, Ipp, Sec11c, Pcolce, Ramp2, Uroc1, Omd, Orm1, Ftcd, Aldh1b1, St3gal4, Anp32a, Msln, Ceacam1, Tinf2, AKR7A5, Cd44, Cmc1, Mturn,
Clec7a, Slfn2, Znrf1, Chd6, Ltbp1, Rgs2, Cpne8, Cmya5, Ptpro, Dnmbp, Hmox1, Irak3, Relb, Ripk3, Aqp11, Jam2, Ctse, Vwf, Hsf2, Cth, Clec9a, Tom1l2, Steap3, Repin1, Perp,
Apon, Hes6, Rcn1, Ces1c, Lipc, Dhdds, Msra, Fgl1, Ppox, Pepd, Dcaf11, Cyp2j4, L3hypdh, Gstt1, Pcca, Tfpi, Lbp, Ehhadh, Esam, Dpp4, KIS2, Xpnpep2, Elovl5, Dbt, Crppa, Hsd11b2,
Ptafr, Fndc3b, Sectm1b, Nfib, Cpt2, Ptpn2, Rdx, Pxmp4, Gpt, Retreg1, LOC102546572, Hopx, Gclm, Gls2, Dnajb11, Selenoi, Serpina7, Kctd2, Rpa1, Tnfaip6, Fbxo46, Ripk1, Resp18, Akr1c14, Mdh1,
Etnk2, Gamt, Kcnj8, Fga, Akr1c1, Aspa, Creld2, Kdelr3, Rnd1, Hgd, Tmem86a, Olr1, Aldh4a1, Sult2b1, Tnfrsf1a, TRIM34B, Lims2, Rnf122, C2cd2, Fahd2a, Gatb, Appl2, Rufy3, PRSS43, Arhgap30,
Fer1l5, Cxcr4, Ptn, Efemp2, Mknk2, Scly, Igfbp7, Wdfy1, LOC102550246, Cela1, Cyp2d4, C5h1orf210, Cyba, Pklr, Mpc1, S100a4, Gclc, Nr1i3, Add1, Dio1, Stap2, Fam222a, Slc16a12, Fgr, Nfkbiz,
Trim2, Crebzf, Rgs10, B4galt1, Letm1, RGD1559600, Cidea, Slc4a4, Upb1, St6galnac2, Suox, Rmdn2, Cdkn1c, Creg1, Iftap, Rnase4, Sqle, Tfr2, Bmf, Id4, Glyat, Serpine1, Lig3, Ndrg2, Ccnf,
Ivd, Abcd1, Etnk1, Itgb3, Cry1, P4ha1, Lhpp, Sema4a, Khk, Tbl1xr1, Gnat1, Rexo4, Insig2, Il1r1, Reps2, Tubb6, Ptgr1, Clic1, Anxa3, S100a11, Ugp2, Hyou1, Nsdhl, Pgap1, Rac2,
Dhcr7, Tbl1x, LOC100912602, Aldh3a2, Bhmt2, Selenbp1, Emilin2, Psmc6, Mmgt1, Csf2rb, Tbc1d31, Cyp4f1, Rbpj, Abcg1, Hykk, Lyst, Ppp1r9b, Acer2, Birc2, Tfec, Itgam, Upp1, BCL2A1A, Rhpn2, Clcn5,
Afmid, Adgrv1, Fggy, Fcnb, S100a8, Irf6, Tlr7, Tmcc2, Smim1, Gnai3, Nme3, Rgs4, Hamp, Arfip2, Ecscr, Rin2, Slco1a4, Pdia5, Cyp2a2, Mt2, Ptprf, Gfus, Slc25a48, Plppr3, Cd74,
Nfkb2, Zfp420, Akr1c3, Slc11a2, Ccser2, Bet1l, Skap2, Lyz2, Gjb2, Smpdl3b, Rbfa, Macrod1, Fn3krp, Ttc36, Gimap4, Rnf125, Ddc, Rcbtb2, Impa2, Cmbl, Gucy1a1, S100a9, Gucy1b2, Btbd2, Slc13a4,
Acot13, Pank1, Anapc2, Foxp1, Acsl1, Acot4, Rnf217, Nek6, Tmem218, C5ar1, Slc2a2, Lin7a, Ifitm3, Mab21l3, Foxa1, Tkt, Itgal, Tubb1, Large1, Serpina3n, Ptprc, Dsc2, Mxi1, Got1, Psmf1,
Otud1, Ube2g2, Pik3c2g, Entpd5, Tspyl4, Ddx21, Clpx, Tom1l1, Mif, Trim14, Gstt2, Abca3, Nab2, Mgam, Tspo, Zfp958l1, Olr59, Qrich1, Bphl, Sirpa, Snx21, Ahsp, Gstm2, Atg16l2, Isyna1,
Krt19, Lrsam1, Lcmt1, Dhtkd1, Chi3l1, Cry2, Hoga1, Arhgap24, Cd38, Slc39a4, Thbd, Ppdpf, Tsc22d4, Echdc3, Lonp2, Sema4g, Orc5, Mup4l1, Batf, Dcn, Csf1, Pou2f2, Plxnb1, Ano7, Alox5ap,
Ankrd46, Bkgd, Myo1f, ZNF436, Wars1, Cyb5r3, Vim, Cyp3a9, LOC102550606, Dhrs3, Vstm2l, Bche, Crym, Slc37a4, Rnd3, Sarm1, Tmcc3, 2610008E11Rikl, Zbtb20, Fchsd2, St3gal1, Osbpl11, Sell, Casp1, Elapor1,
Slc23a2, Palmd, Nupr1, Phkb, Fdxr, Alox15, Depdc7, Dgkd, Bdh1, RT1-Da, S100a6, Slc7a7, Mmp15, Sdf2l1, Coro1a, Zfyve21, Ildr2, Tnfaip8l1, Dmgdh, Cyp2u1, Nadk2, Mccc2, Impdh2, Shpk, Ctps1,
Folr2, Fadd, Ankh, Pnkd, Psd3, Arhgap6, Bbs2, Coq10a, Abhd2, Gstm4, Tmed3, Rnf39, Cimap1b, Bcl6b, Cxcl1, Laptm5, Il7, Slc26a1, Ano9, Gpam, Csad, Nmrk1, Ptpn3, Ca5a, Me1,
Stard10, Slc45a3, ZNF25, Abcc8, Mmp8, Acadm, Mageh1, Ccr1, Serpinb1a, Dyrk2, Maob, Fn3k, Inmt, Pls1, Gjd3, Ifnar2, Hsd17b10, Eprs1, Acbd5, Parp16, Gmfg, Acad9, Golt1b, Plk2, C1qtnf1,
Nectin3, Npas2, Aqp8, Rad23a, Gas6, Dcxr, Klc4, Abhd14b, Cars2, Ephx2, Gstt3, Stx2, Adipor2, Ccnd1, Scyl3, Tppp, Sord, Timp1, LOC102550824, Fam151b, Sez6, Tceal9, Trim26, H2AW, Serpina11,
Rab40b, Hectd3, Fmnl2, Golim4, Pprc1, Emilin1, Anxa2, Coxfa4l3, Ggta1, Map7d1, Qdpr, Aopep, Lrrc8d, Fam117b, Ctss, Cyp4f6, Hsd17b2, Thnsl2, Jade1, Ctdspl, Arhgap42, RT1-Db1, Gstm1, Gsta3, Zfas1, Dstl1,
Adtrp, Adss1, Kctd9, Akr7a3, Adhfe1, Zfp189, Gga2, Ccnd3, Plek, Asns, Larp4b, Pdk2, Scgb1c1, Agmo, Lepr, Arhgef19, Ackr3, Ttc23, Mgll, Spon2, Dlg3, Ptprd, Nos1ap, Slc39a14, Mgst3,
Mppe1, Gucd1, Arhgdib, Myorg, Golm1, Adh4, Lcn2, Ei24, Gulo, Kank1, Tp53bp2, Fahd1, Cyp7a1, Rnf6, Plce1, Stat3, Anxa1, Arhgap12, Pgpep1, Sesn1, Ociad2, LOC102555377, Lias, Pgrmc2, Aldh5a1,
Plau, Cryl1, Usf2, Hspa14, Bcar3, IGHM, Cxcl12, Aldh1l1, Tyrobp, Rbm47, Dlgap1, Abcc2, Slco1a6, Sowahb, LOC102549726, Slc7a6, Gbe1, Paqr7, Slc44a1, Tnfrsf21, Jak3, Aldh9a1, Csf3r, Ube2h, Mims2,
Hsp90b1, Otub2, Akr1e2, Lgals8, Dok2, Id2, Sco1, Me3, Cd53, Il18bp, Pglyrp1, Ccl21, Stom, Pm20d2, Dpys, Nav2, Cyp3a23-3a1, Gsta1, Otc, Mro, Islr, Praf2, Atosa, Slc22a4, Npdc1,
Galm, Magix, Cdc42ep3, Spink1, Il2rg, Lcp1, Cebpd, Il6st, Enc1, Eaf2, Ccl26, Aspdh, Slco2b1
